# GSE164364 2 V 1 ZYMOSAN MOUSE

Organism: Mus musculus
Source: Enrichr library RummaGEO DrugPerturbations 2025
Set type: genes differentially expressed after treatment with a drug or compound
Resource: https://rummageo.com/

Up-regulated or higher (17):
- Itm2b (integral membrane protein 2B)
- Pyroxd2 (pyridine nucleotide-disulphide oxidoreductase domain 2)
- Ctsl (cathepsin L)
- Tmem9 (transmembrane protein 9)
- Ctsb (cathepsin B)
- Spats2 (spermatogenesis associated, serine-rich 2)
- Cldn12 (claudin 12)
- Nme4 (NME/NM23 nucleoside diphosphate kinase 4)
- Ppm1l (protein phosphatase 1 (formerly 2C)-like)
- Syngr1 (synaptogyrin 1)
- Spmip8 (sperm microtubule inner protein 8)
- Gtf3a (general transcription factor III A)
- Mamdc2 (MAM domain containing 2)
- Wnt2 (WNT family member 2)
- Il2 (interleukin 2)
- Cd55 (CD55 molecule, decay accelerating factor for complement)
- Qrfp (pyroglutamylated RFamide peptide)

Down-regulated or lower (35):
Abcc9, Acvr1c, Ambp, B3gnt9, Btla, C1qtnf12, Col26a1, Crppa, Dnhd1, Espn, Fkbpl, Gadd45b, Hdgfl1, Hmces, Hoxa3, Il18rap, Jaml, Kitl, Kmo, Mllt11, Mon1a, Mtmr11, Nptxr, Nup43, Pkp3,
Rem1, Rtn1, Taf6l, Tbc1d16, Tincr, Tmie, Tnf, Tpk1, Tubg1, U2af1l4

Study: GSE164364
